# 6Mer Seed Toxicity Micrornas GSE135453 2

Organism: Homo sapiens
Source: Enrichr library RNAseq Automatic GEO Signatures Human
Set type: genes differentially expressed between conditions of a GEO RNA-seq study

Up-regulated or higher (250):
ATP2B4, SDC4, OXTR, CD274, JAZF1, SCRN1, AIDA, NEGR1, PTEN, MCFD2, DPYSL3, OAT, CFL2, C1D, ST3GAL1, ARHGAP29, SLC2A3, LOX, PLPP3, CITED2, RAPH1, EPG5, NCOA3, RIOK3, SGK1,
TMED5, RGMB, HMGCS1, S1PR1, PRRC1, VCAN, PTPRF, PLXNA4, CORO1C, SPRING1, MME, TM4SF19, PPP2R1B, ITGB1, SERPINB7, ATP13A3, WWTR1, ARF4, DCDC2, LIF, KDELR2, TNFRSF10D, DAP, CCBE1, ADAMTS1,
SPTLC2, FKBP10, INHBA, ERLEC1, TGOLN2, ZZEF1, CPED1, NABP1, MT1E, POP1, ADAMTS12, BMP2, GOPC, TGM2, ANGPTL4, SERPINH1, FGFRL1, PIP4K2A, BANF1, OSTC, VGLL4, LEPROT, RND3, GAS6, GPRC5A,
SRPRA, MET, CHST11, TSPAN13, MSMO1, GABPA, ADM, ATP1B1, RRAS2, FBN1, C2CD2, F3, UAP1, TOR1B, NRP1, ATP6V1G1, SEC24D, TTL, DUSP1, WIPI1, GFPT1, BDNF, HSPA9, STC1, ERC1,
STAG2, CCDC80, ARFRP1, SLC31A1, HMGA2, SERPINE1, P3H2, RBPJ, NOMO3, SEMA3C, STK40, WDFY2, ARRDC3, CLIP4, FAM114A1, ANKRD52, CLDN1, SMAP1, WDR1, YIPF5, TNFRSF10A, PPFIBP1, YOD1, SPRY4, C12orf75,
LRP1, ACBD3, AKIRIN1, FKBP14, SFXN1, PDIA4, DKK3, VAMP7, NT5E, TGIF2-RAB5IF, PLOD2, TEX261, WNT5B, HAS2, CEP170, RASSF8, INSIG1, H3-3A, SLC37A2, MBTPS1, ADAM19, CXCL8, NR2F2, SRGN, RTN4,
DOCK10, ARF3, EIF3B, MAP1A, TOMM20, ELL2, SAT1, DKK1, TRPV2, ERRFI1, POFUT2, PTPRB, HERC4, PLAU, IGFBP3, PJA2, LAMC2, SPARC, ODC1, TAF2, CNOT7, LRRC8A, GARS1, NPEPPS, SLC39A7,
NRAS, SEC23A, CALU, SMURF2, QSOX1, PTPMT1, CD163L1, ZHX1, PTPN14, TNFSF15, ZNHIT6, SEC24C, CYRIB, PRRC2C, BOD1, CDCP1, SSR3, SEL1L, TBC1D23, TGFBR3, SEMA7A, PCSK7, PAPSS2, NRBF2, CLTC,
TMED2, MBOAT2, PPP3R1, FAM32A, PLCB4, UGT8, PGM1, B4GALT5, NGRN, MMP14, PLS3, CDKN1A, SEC61A1, TGFBR2, AC008522.1, PDE2A, ELOA, IL11, KDELR3, FN1, KATNAL1, DCBLD2, MFSD1, PDGFC, PTK2,
ATP9A, AOX1, CEMIP2, FILIP1L, TMCC3, MAMDC2, KRTAP2-3, B4GALT1, SERINC3, TSC22D2, TUBA1A, TXNIP, PTPN1, G3BP2, MEGF9, MAN2A1, STX12, ATP8B2, CRK, LIMA1, DLG1, ITGA6, TNFRSF6B, WSB1, RAB7A

Down-regulated or lower (250):
ABCC3, ABI3, ADIPOR1, ADISSP, AGRN, ALDH7A1, ALKBH5, ANP32A, APOBEC3B, ARHGAP23, ARHGEF10, ASPM, ATP11C, ATP5PB, AVL9, BHLHE40, BLM, BRCA1, BRD4, BRIX1, BUB1, CACNA2D4, CARNMT1, CBX5, CCDC18,
CCHCR1, CCNB2, CCNE2, CCNJ, CD82, CDC20, CDC25B, CDC34, CDC42, CDC6, CDH5, CDT1, CELSR2, CENPF, CENPU, CEP55, CEP78, CHAF1A, CHIC1, CHORDC1, CKAP2, CKAP2L, CLOCK, CNN2, CNOT11,
CNOT6, COL4A1, COL4A2, COL7A1, COMMD2, CRIM1, CRIP2, CSNK1G2, DCP2, DDX11, DDX52, DENND2B, DGKZ, DLGAP5, DNMT1, EIF4A2, EMD, ENTR1, EPDR1, ETV4, FAM111A, FAM111B, FAM168B, FBXO5, FEN1,
FLI1, FSCN1, FTL, GPX1, GPX4, GSDMD, GTSE1, H2AX, H2AZ2, HEG1, HJURP, HMMR, HNRNPA1, HNRNPR, HNRNPUL1, HNRNPUL2, HSF1, HSPA1A, IFI44, IMP4, INTS8, IQGAP3, ITPK1, KCNG1, KEAP1,
KHSRP, KIAA1549L, KIF11, KIF15, KIF18B, KIF20A, KIF3B, KIF4A, KIFC1, KNSTRN, LAMA5, LAPTM5, LIFR, LMNB1, LPIN2, LRRC20, LRRCC1, LTBP3, MCM10, MELK, METAP2, MIDN, MIF, MKI67, MRPL18,
MRPL34, MRPS28, MSH6, MYBL2, MYD88, NACC2, NAE1, NCAPG, NCAPH, NCAPH2, NCEH1, NDC80, NDUFB7, NECAP1, NEIL3, NEK2, NIBAN2, NNMT, NOL4L, NOP53, NT5DC2, NUCKS1, NUMA1, NUSAP1, OXSR1,
PARP2, PCIF1, PCM1, PDGFB, PDPN, PGM2, PHGDH, PHPT1, PIP4K2B, PITHD1, PKN3, PKP4, PLXNA2, POC1A, POLD3, POLE, POLE3, POLQ, POLR3G, PPP1CA, PRDM2, PRIM1, PSKH1, PSMB2, PSME1,
PSRC1, PTGR1, PTTG1, PURA, RACGAP1, RAVER1, RBM10, RBM22, RC3H2, RECQL4, RNASEH2A, RNF34, RPA1, RRM2, RUFY1, S100A10, SACK1D, SAPCD2, SCARB2, SCG5, SDAD1, SERBP1, SERPINE2, SF3A2, SGO2,
SGPL1, SIX1, SKA2, SKA3, SKP2, SLC5A3, SLC7A11, SMC4, SMG5, SMIM13, SP100, SPAG5, SPC25, SPDL1, SRI, SSB, STARD7, SWAP70, SYNE2, SYNPO, TACC3, TAF15, TAGLN2, TBC1D2B, TEX30,
TGFBI, THBS1, THOP1, TJP2, TK1, TLE4, TNFRSF12A, TOP2A, TPX2, TRIB1, TRIM14, TRIM16L, TROAP, UBA2, UBN1, UPF3B, USP5, YAP1, ZCCHC24, ZFHX3, ZHX2, ZMIZ1, ZMIZ2, ZMYM3, ZNF598

Study: GSE135453
